CPC013 MCF7 6H-s1249-10.0
Homo sapiens, Enrichr library LINCS L1000 Chem Pert

Set type: genes differentially expressed after treatment with a drug or compound
Resource: https://clue.io/

Up-regulated or higher (112):
ABCC3 ACAA2 ADCY9 ADCYAP1 ADRA1A AFF1 AGER AK2 ANGEL2 ANGPT2 APOA1 ARID5B ASB4 ASCC1 ASCL1 ATP6V0A1 ATXN10 AURKA BAHCC1 BAZ2A BCLAF1 C14orf93 C1orf56 CARMIL1 CASQ2
CCL18 CCND2 CCR1 CD40 CD55 CDYL CFH CLCNKB CLDN7 CLEC10A CLN5 CLOCK CNPPD1 COLGALT2 COPZ1 CPD CPNE6 CTRB2 CYBB CYP1A2 DICER1 DMAC2 DTX2 ERAL1 FAM234B
GPRASP3 GUF1 HAX1 HTR5A HUNK HUS1 ID3 ID4 IER3IP1 IFT122 IGF2R IGFALS IL16 IL22RA1 ITGA2 ITIH4 KARS1 KCNQ2 KIF22 KIRREL1 KRT12 KRT4 KRT5 LHCGR LIMCH1
LIMS1 LOX MAPKBP1 MAPRE3 MARS1 MIS18A MLNR MOG NEU2 NPAS1 NPHP4 NR2E3 NR3C2 NR4A3 NRF1 NRXN2 NTRK2 OGT PAM PDGFRA PPP2R5D PTMA PTN RGS9 SEC63
SHTN1 TAF1D TBC1D1 TG TM4SF1 TM9SF1 TOX4 WWC2 ZMYM6 ZWILCH ZXDB ZXDC

Down-regulated or lower (217):
ABCD2, ACAA1, ACADL, ACTB, ADAM11, ADAM22, ADAR, ADCK2, ADGRG3, ADGRL4, ADORA1, AFM, AGRP, AICDA, AKT3, ALDOC, AMBN, ANGPTL2, ANKHD1, ANKRD27, ANKRD36BP2, ANPEP, ANXA5, AOC4P, AQP3,
AQP4, ARG2, ARHGAP25, ARHGAP32, ARID4B, ARIH2, ARNT, ASB1, ASIC2, ASMT, ASXL1, ATF6, ATG12, ATG13, ATP6V0A1, ATP8B4, ATPAF2, AURKB, BABAM2, BAD, BASP1, BCAT2, BHMT, BIN3-IT1, BLNK,
BLOC1S1, BSPRY, C3, C6orf120, C6orf62, CACNB3, CAMK1G, CAMKK2, CAPNS1, CAPRIN1, CASP10, CASP3, CAT, CAV1, CCNT2, CD3G, CD4, CD7, CD86, CDC25B, CDH1, CEP112, CEP83, CHD7, CISD1,
CKB, CLCN4, CNIH1, COL9A2, COMMD4, COPS7A, CPN1, CPSF1, CREBBP, CRISP1, CRLF2, CROCC, CSH1, CTF1, CTRL, CUL4B, CYP20A1, CYP27B1, CYP4A11, CYRIA, DAP, DAXX, DCN, DDX23, DDX27,
DEGS1, DENR, DEPDC5, DHRS11, DHRS2, DHX34, DLEU1, DMD, DNAI2, DNAJA3, DNALI1, DOK5, DPP3, DUS2, ECH1, EDNRB, EED, EGFR, EID1, ELF5, ERAP1, ESR1, F2RL1, FAM3A, FBRS,
FKBP4, FKBPL, FLOT1, FOXA2, FPR3, FUBP3, GABRA4, GK, GNA12, GNG11, GNPDA1, GOSR1, GUCA2B, HAMP, HDGFL3, HEG1, HESX1, HIF1AN, HIKESHI, HLA-B, HOXD10, HR, HROB, HTATSF1, ICAM3,
IL17RC, IL1B, INAVA, INVS, IPO13, ISOC1, JADE2, KAT6A, KHDC4, KIF14, KIF5C, KLF9, KLHL21, KXD1, LHX1, LIPA, LPGAT1, MAP2K5, METRN, MOK, MYLK, MYRF, NALF2, NGRN, NNT,
NOSIP, NREP, NUSAP1, OPLAH, PARP1, PCM1, PFKL, PHGDH, PPIL2, PSMC6, PSMD2, PSMD9, PSME2, PUM2, RAB3GAP1, RALA, RFC2, RHOV, RNF34, RPN1, SESN1, SGCB, SKIC2, SLC19A4P, SLC35A1,
SLC52A1, SORBS3, SPAG7, SQOR, STAT1, STAT3, STAT5B, TCF20, TFDP1, TIMP2, TMCO1, TMEM97, TSR3, WASHC4, ZNF451, ZNF586, ZNF629
